Organism: Homo sapiens
Source: Harmonizome dataset Tahoe Therapeutics Tahoe 100M Perturbation Atlas
Set type: drug perturbation
Association: gene-drug perturbation associations by differential expression of gene following drug perturbation
Measurement: gene expression by RNA-seq

Increased expression (100):
- DST (dystonin)
- PSD3 (pleckstrin and Sec7 domain containing 3)
- EEF2 (eukaryotic translation elongation factor 2)
- NFAT5 (nuclear factor of activated T cells 5)
- GBE1 (1,4-alpha-glucan branching enzyme 1)
- KCNMA1 (potassium calcium-activated channel subfamily M alpha 1)
- HDAC9 (histone deacetylase 9)
- CANX (calnexin)
- CAPRIN2 (caprin family member 2)
- MYOF (myoferlin)
- SQSTM1 (sequestosome 1)
- HSP90B1 (heat shock protein 90 beta family member 1)
- MACF1 (microtubule actin crosslinking factor 1)
- INTS6 (integrator complex subunit 6)
- RUNX1 (RUNX family transcription factor 1)
- SPTAN1 (spectrin alpha, non-erythrocytic 1)
- PRELID2 (PRELI domain containing 2)
- SCD (stearoyl-CoA desaturase)
- LDHA (lactate dehydrogenase A)
- LPP (LIM domain containing preferred translocation partner in lipoma)
- TP63 (tumor protein p63)
- ZSWIM6 (zinc finger SWIM-type containing 6)
- ZDHHC14 (zDHHC palmitoyltransferase 14)
- HSPA8 (heat shock protein family A (Hsp70) member 8)
- CSMD3 (CUB and Sushi multiple domains 3)
- AEBP2 (AE binding protein 2)
- DYNC1H1 (dynein cytoplasmic 1 heavy chain 1)
- AHNAK (AHNAK nucleoprotein)
- HDLBP (high density lipoprotein binding protein)
- HSPA5 (heat shock protein family A (Hsp70) member 5)
- TTC3 (tetratricopeptide repeat domain 3)
- NPAS2 (neuronal PAS domain protein 2)
- AHNAK2 (AHNAK nucleoprotein 2)
- NEK10 (NIMA related kinase 10)
- KDM4B (lysine demethylase 4B)
- SPAG9 (sperm associated antigen 9)
- RPS3 (ribosomal protein S3)
- ENO2 (enolase 2)
- AGAP1 (ArfGAP with GTPase domain, ankyrin repeat and PH domain 1)
- ZBTB38 (zinc finger and BTB domain containing 38)
- PLK2 (polo like kinase 2)
- WWTR1 (WW domain containing transcription regulator 1)
- APP (amyloid beta precursor protein)
- CD44 (CD44 molecule (IN blood group))
- BNIP3L (BCL2 interacting protein 3 like)
- EGFR (epidermal growth factor receptor)
- GOLGB1 (golgin B1)
- RPS12 (ribosomal protein S12)
- FMNL2 (formin like 2)
- LYST (lysosomal trafficking regulator)
- BCAR3 (BCAR3 adaptor protein, NSP family member)
- HOOK2 (hook microtubule tethering protein 2)
- IMMP2L (inner mitochondrial membrane peptidase subunit 2)
- TMSB4X (thymosin beta 4 X-linked)
- HOMER1 (homer scaffold protein 1)
- PTPRF (protein tyrosine phosphatase receptor type F)
- PPP1R15A (protein phosphatase 1 regulatory subunit 15A)
- P4HA1 (prolyl 4-hydroxylase subunit alpha 1)
- CADM2 (cell adhesion molecule 2)
- VCL (vinculin)
- TRIO (trio Rho guanine nucleotide exchange factor)
- FNIP1 (folliculin interacting protein 1)
- TNS3 (tensin 3)
- MCL1 (MCL1 apoptosis regulator, BCL2 family member)
- ADARB1 (adenosine deaminase RNA specific B1)
- HIVEP3 (HIVEP zinc finger 3)
- SOX9 (SRY-box transcription factor 9)
- LOXL2 (lysyl oxidase like 2)
- ASPH (aspartate beta-hydroxylase)
- CFLAR (CASP8 and FADD like apoptosis regulator)
- PLEC (plectin)
- SP100 (SP100 nuclear body protein)
- HSP90AB1 (heat shock protein 90 alpha family class B member 1)
- TBC1D22A (TBC1 domain family member 22A)
- EIF4A2 (eukaryotic translation initiation factor 4A2)
- MBD5 (methyl-CpG binding domain protein 5)
- EIF4H (eukaryotic translation initiation factor 4H)
- PHF3 (PHD finger protein 3)
- EPHA4 (EPH receptor A4)
- OGA (O-GlcNAcase)
- RPL13A (ribosomal protein L13a)
- SMYD3 (SET and MYND domain containing 3)
- TPT1 (tumor protein, translationally-controlled 1)
- GNGT1 (G protein subunit gamma transducin 1)
- BZW1 (basic leucine zipper and W2 domains 1)
- OGT (O-linked N-acetylglucosamine (GlcNAc) transferase)
- SLCO1B3 (solute carrier organic anion transporter family member 1B3)
- GYS1 (glycogen synthase 1)
- PODXL (podocalyxin like)
- HERC4 (HECT and RLD domain containing E3 ubiquitin protein ligase 4)
- ABTB2 (ankyrin repeat and BTB domain containing 2)
- SLCO1B3-SLCO1B7 (SLCO1B3-SLCO1B7 readthrough)
- ERC1 (ELKS/RAB6-interacting/CAST family member 1)
- EFNA5 (ephrin A5)
- DOCK1 (dedicator of cytokinesis 1)
- ACTN1 (actinin alpha 1)
- HSPH1 (heat shock protein family H (Hsp110) member 1)
- ZBTB20 (zinc finger and BTB domain containing 20)
- PCBP2 (poly(rC) binding protein 2)
- APLP2 (amyloid beta precursor like protein 2)

Decreased expression (100):
- MT2A (metallothionein 2A)
- GAPDH (glyceraldehyde-3-phosphate dehydrogenase)
- VIM (vimentin)
- TMSB10 (thymosin beta 10)
- POTEF (POTE ankyrin domain family member F)
- PTMA (prothymosin alpha)
- SERPINE1 (serpin family E member 1)
- SRGN (serglycin)
- MT1X (metallothionein 1X)
- RPS19 (ribosomal protein S19)
- MT1E (metallothionein 1E)
- GPRC5A (G protein-coupled receptor class C group 5 member A)
- RAI1 (retinoic acid induced 1)
- NUCKS1 (nuclear casein kinase and cyclin dependent kinase substrate 1)
- TXNRD1 (thioredoxin reductase 1)
- RPL23 (ribosomal protein L23)
- CENPF (centromere protein F)
- HMGA1 (high mobility group AT-hook 1)
- RTN4 (reticulon 4)
- TOP2A (DNA topoisomerase II alpha)
- SRGAP1 (SLIT-ROBO Rho GTPase activating protein 1)
- TNFRSF6B (TNF receptor superfamily member 6b)
- SERPINA3 (serpin family A member 3)
- FOSL1 (FOS like 1, AP-1 transcription factor subunit)
- ZMYND8 (zinc finger MYND-type containing 8)
- KMT2E (lysine methyltransferase 2E (inactive))
- IFITM1 (interferon induced transmembrane protein 1)
- WARS1 (tryptophanyl-tRNA synthetase 1)
- RBM25 (RNA binding motif protein 25)
- PABPC1 (poly(A) binding protein cytoplasmic 1)
- FTL (ferritin light chain)
- PFN1 (profilin 1)
- MKI67 (marker of proliferation Ki-67)
- ZFP36L1 (ZFP36 like 1 zinc finger CCCH-type)
- ACTG1 (actin gamma 1)
- SMC4 (structural maintenance of chromosomes 4)
- S100A9 (S100 calcium binding protein A9)
- HSP90AA1 (heat shock protein 90 alpha family class A member 1)
- NAMPT (nicotinamide phosphoribosyltransferase)
- RPLP2 (ribosomal protein lateral stalk subunit P2)
- RPL28 (ribosomal protein L28)
- PTPN12 (protein tyrosine phosphatase non-receptor type 12)
- RPL35 (ribosomal protein L35)
- TMEM41B (transmembrane protein 41B)
- PHLDB2 (pleckstrin homology like domain family B member 2)
- TM4SF1 (transmembrane 4 L six family member 1)
- TPI1 (triosephosphate isomerase 1)
- KHDRBS1 (KH RNA binding domain containing, signal transduction associated 1)
- S100A6 (S100 calcium binding protein A6)
- PRKRIP1 (PRKR interacting protein 1)
- EIF5B (eukaryotic translation initiation factor 5B)
- YBX3 (Y-box binding protein 3)
- RPL36 (ribosomal protein L36)
- EGR1 (early growth response 1)
- SREK1 (splicing regulatory glutamic acid and lysine rich protein 1)
- SERPINB1 (serpin family B member 1)
- SRPK2 (SRSF protein kinase 2)
- SLC20A1 (solute carrier family 20 member 1)
- IFI6 (interferon alpha inducible protein 6)
- XPO1 (exportin 1)
- RPS6 (ribosomal protein S6)
- KTN1 (kinectin 1)
- UBXN4 (UBX domain protein 4)
- RPL17-C18orf32 (RPL17-C18orf32 readthrough)
- RPL32 (ribosomal protein L32)
- HLA-B (major histocompatibility complex, class I, B)
- CCNL1 (cyclin L1)
- TNFRSF10D (TNF receptor superfamily member 10d)
- GPAT3 (glycerol-3-phosphate acyltransferase 3)
- YBX1 (Y-box binding protein 1)
- IGF2BP3 (insulin like growth factor 2 mRNA binding protein 3)
- MYADM (myeloid associated differentiation marker)
- PHLDA1 (pleckstrin homology like domain family A member 1)
- DIAPH3 (diaphanous related formin 3)
- PRDX1 (peroxiredoxin 1)
- RPS21 (ribosomal protein S21)
- GCLM (glutamate-cysteine ligase modifier subunit)
- ISG15 (ISG15 ubiquitin like modifier)
- TIMP1 (TIMP metallopeptidase inhibitor 1)
- GARS1 (glycyl-tRNA synthetase 1)
- PRRC2C (proline rich coiled-coil 2C)
- GART (phosphoribosylglycinamide formyltransferase, phosphoribosylglycinamide synthetase, phosphoribosylaminoimidazole synthetase)
- MIS18BP1 (MIS18 binding protein 1)
- ADAM17 (ADAM metallopeptidase domain 17)
- PPIG (peptidylprolyl isomerase G)
- RAB27B (RAB27B, member RAS oncogene family)
- MAP1LC3B (microtubule associated protein 1 light chain 3 beta)
- UAP1 (UDP-N-acetylglucosamine pyrophosphorylase 1)
- CAPZA1 (capping actin protein of muscle Z-line subunit alpha 1)
- IFIT2 (interferon induced protein with tetratricopeptide repeats 2)
- TAPBP (TAP binding protein)
- RPS14 (ribosomal protein S14)
- S100A11 (S100 calcium binding protein A11)
- CBX3 (chromobox 3)
- ANP32B (acidic nuclear phosphoprotein 32 family member B)
- RPL12 (ribosomal protein L12)
- RPS23 (ribosomal protein S23)
- LGALS1 (galectin 1)
- TPM4 (tropomyosin 4)
- RPLP1 (ribosomal protein lateral stalk subunit P1)

Gene set: Ixazomib_MIA PaCa-2
Ixazomib perturbation in MIA PaCa-2 cell line (Tahoe Therapeutics)
